# CPD001 MCF7 24H-hycanthone-10.0

Organism: Homo sapiens
Source: Enrichr library LINCS L1000 Chem Pert
Set type: genes differentially expressed after treatment with a drug or compound
Resource: https://clue.io/

Up-regulated or higher (58):
ABCA5, ABCA6, ACKR4, ACSBG1, ADA, ADCK2, APOE, ARHGAP19, ARHGAP22, ARHGEF10, ART3, ATP6V1D, ATRAID, ATXN2L, BBS4, BET1, BHLHE40, BRCA1, C10orf95, CCND2, CFLAR, CLN8, COL19A1, CRHR2, CTBP2,
CYP2A7, DICER1, DUSP22, EGF, EIF4E, EPB41L1, FAM224A, HIC2, HSPA1L, IGFBP1, IGKC, IL16, IL21R, IQGAP1, KCTD14, LIG3, LOC100499177, NOL7, NRG1, PACRG, PIN1P1, PNP, PRDM2, PRPF18, RAD50,
RBFOX1, SH3BP5, SHTN1, SLC38A6, SLC38A7, SRCAP, TAF1A, WSB1

Down-regulated or lower (192):
ABR, ACOT13, ACTB, ADAM22, ADAM5, ADCY1, ADGRE3, ADRB2, ADSS2, AKAP9, ALAD, ALOX12, ALOX12B, AMH, ANK2, ANKHD1, ANKLE2, ANKRD12, ANKRD27, ANPEP, ANXA2, ANXA3, ANXA5, APAF1, APOC4,
APOOL, APPBP2, AQP1, ARHGAP26, ARHGDIB, ARHGEF10, ARHGEF40, ARL1, ARMC8, ARSB, ASAP3, ASB1, ASB8, ASNS, ASRGL1, ASTN1, ATM, ATP5MJ, ATP6AP2, ATP6V1D, B4GALT4, BAD, BCKDHB, BECN1, BTD,
BTN3A1, C2CD2, C2CD5, CACNB1, CALR, CAPN6, CASP3, CCDC25, CCDC81, CCDC85C, CCHCR1, CCL5, CCT3, CD47, CD84, CD86, CDC27, CDH18, CDHR1, CDKL5, CENPA, CEP112, CES3, CHD3, CHRNA4,
CILP, CLDN9, CLTC, CLTCL1, CNIH1, COA1, COASY, COL4A6, COPS8, CPA4, CPOX, CRK, CROCC, CRYBB1, CUL4B, CYP1A1, CYP2D6, CYP51A1, DAXX, DBN1, DCAKD, DCPS, DDT, DDX27, DEGS1,
DHX9, DLX4, DNAJC4, DOCK6, DOK4, DRD1, EBF2, EED, EIF4EBP1, ELMO1, ERLIN1, FERMT2, FGF18, FGFR2, FOLH1, FRAT1, FRAT2, FRZB, FUBP1, FUS, FXYD3, GABRA5, GABRG2, GABRQ, GART,
GAS7, GDF2, GFI1B, GK, GML, GNAS, GNPAT, GPATCH3, GPM6A, GPR153, GPX7, GSTA1, GTF2A1, GUCY1A2, H2AC8, H2AZ2, H2BC5, H2BC8, HAMP, HGFAC, HROB, IKBKE, IL1B, IL1R1, JMJD6,
LAGE3, LSR, MAPKAPK5, MYL9, NALF2, NENF, OXCT1, P2RY14, P2RY2, PGAP4, PGGHG, PGRMC1, PHKB, PIK3R3, PIN1, PIP4K2B, PRAMEF11, PRKACA, PSME2, PTPRC, RAB3GAP1, RALA, RBCK1, RBM15B, RETREG2,
RGS10, SACK1E, SATB1, SNCA, STAT5B, TAOK2, TENT5A, TFDP1, TIMM10B, TIMM17B, TPD52L2, TRAM2, TXNL4B, WASHC4, XK, ZC2HC1C, ZNF586
